progesterone homo sapiens gpl570 gse29437 chdir
Homo sapiens, Enrichr library Drug Perturbations from GEO 2014

Study: GSE29437
Set type: genes differentially expressed after treatment with a drug or compound
Resource: http://www.ncbi.nlm.nih.gov/geo/

Up-regulated or higher (101):
4732456N10RIK, ACKR3, ADAMTS1, ADAMTS5, ADGRF1, ALDH3A1, ALPK2, AMBP, AMIGO2, ATP8B1, BCL11A, CAPN1, CCND2, CDK18, CLDN11, CPZ, CXCL1, DEPTOR, DIRAS2, EPN3, ERFE, FGFBP1, FLJ20518, FLJ22536, FLRT2,
FLRT3, FN1, FUT9, FXYD2, GDF15, GINS4, GPAT3, GPC5, GPRC5A, GREM2, GXYLT1, HKDC1, HMGA2, IFI44L, IGFBP3, IL15, INHBE, KCNJ8, KHDC1, KITLG, LAMB3, LGALS3BP, LINC00662, LIPK, LIX1,
LOC100287017, LOC100506918, LOC100506966, LPCAT2, LRRC17, LRRN4, LRRTM4, LYPD1, MEOX1, MTCL1, NFKBIZ, NRG1, NUAK2, ONECUT2, PHLDA1, PLA2G7, PLK2, PRAG1, PRICKLE1, PROM1, RASSF6, RBP1, RBP2, RIPOR3, SCARA3,
SCIN, SEMA5A, SLC35F1, SLC38A11, SLC3A1, SMAD6, SMR3A, SMR3B, SOCS1, SOX4, SOX9, SPP1, SSTR5-AS1, SSX1, ST18, SYTL2, TCP10L3, TENM2, TNC, TNFRSF11B, TNFRSF19, TPK1, TRIB1, WWC1, ZBED2,
ZNF423
